# Sapanisertib_LS 180

Organism: Homo sapiens
Source: Harmonizome dataset Tahoe Therapeutics Tahoe 100M Perturbation Atlas
Set type: drug perturbation
Association: gene-drug perturbation associations by differential expression of gene following drug perturbation
Measurement: gene expression by RNA-seq

Sapanisertib perturbation in LS 180 cell line (Tahoe Therapeutics)

Increased expression (100):
- HSPA5 (heat shock protein family A (Hsp70) member 5)
- HSP90B1 (heat shock protein 90 beta family member 1)
- RPS12 (ribosomal protein S12)
- EEF2 (eukaryotic translation elongation factor 2)
- GOLGA4 (golgin A4)
- LGR4 (leucine rich repeat containing G protein-coupled receptor 4)
- MDM2 (MDM2 proto-oncogene)
- SLC12A2 (solute carrier family 12 member 2)
- ATP2B1 (ATPase plasma membrane Ca2+ transporting 1)
- RPS2 (ribosomal protein S2)
- PDIA4 (protein disulfide isomerase family A member 4)
- RNF43 (ring finger protein 43)
- RPL17-C18orf32 (RPL17-C18orf32 readthrough)
- TGFBR2 (transforming growth factor beta receptor 2)
- RNF145 (ring finger protein 145)
- CALR (calreticulin)
- HSPA8 (heat shock protein family A (Hsp70) member 8)
- RPL3 (ribosomal protein L3)
- EEF1A1 (eukaryotic translation elongation factor 1 alpha 1)
- RPL12 (ribosomal protein L12)
- NPM1 (nucleophosmin 1)
- GDF15 (growth differentiation factor 15)
- ZFAND3 (zinc finger AN1-type containing 3)
- RPL18 (ribosomal protein L18)
- EREG (epiregulin)
- FTH1 (ferritin heavy chain 1)
- NUP58 (nucleoporin 58)
- PSME4 (proteasome activator subunit 4)
- NBAS (NBAS subunit of NRZ tethering complex)
- MON2 (MON2 regulator of endosome-to-Golgi trafficking)
- RPS27 (ribosomal protein S27)
- COG5 (component of oligomeric golgi complex 5)
- EXT1 (exostosin glycosyltransferase 1)
- KITLG (KIT ligand)
- RPL36 (ribosomal protein L36)
- PDZD8 (PDZ domain containing 8)
- SRP54 (signal recognition particle 54)
- TNFRSF10B (TNF receptor superfamily member 10b)
- MACF1 (microtubule actin crosslinking factor 1)
- HSP90AB1 (heat shock protein 90 alpha family class B member 1)
- HERPUD1 (homocysteine inducible ER protein with ubiquitin like domain 1)
- RPS19 (ribosomal protein S19)
- CDH17 (cadherin 17)
- NCEH1 (neutral cholesterol ester hydrolase 1)
- MED13 (mediator complex subunit 13)
- ANKRD17 (ankyrin repeat domain 17)
- GSK3B (glycogen synthase kinase 3 beta)
- TSC22D2 (TSC22 domain family member 2)
- BRD2 (bromodomain containing 2)
- MTHFD2 (methylenetetrahydrofolate dehydrogenase (NADP+ dependent) 2, methenyltetrahydrofolate cyclohydrolase)
- SEC22A (SEC22 homolog A, vesicle trafficking protein)
- NFXL1 (nuclear transcription factor, X-box binding like 1)
- GARS1 (glycyl-tRNA synthetase 1)
- DERA (deoxyribose-phosphate aldolase)
- UBR3 (ubiquitin protein ligase E3 component n-recognin 3)
- SEC24A (SEC24 homolog A, COPII component)
- SEC24D (SEC24 homolog D, COPII component)
- SIPA1L2 (signal induced proliferation associated 1 like 2)
- CEMIP2 (cell migration inducing hyaluronidase 2)
- TRPS1 (transcriptional repressor GATA binding 1)
- POF1B (POF1B actin binding protein)
- NPTN (neuroplastin)
- RPS3 (ribosomal protein S3)
- TMTC2 (transmembrane O-mannosyltransferase targeting cadherins 2)
- COG6 (component of oligomeric golgi complex 6)
- EIF2A (eukaryotic translation initiation factor 2A)
- MKNK2 (MAPK interacting serine/threonine kinase 2)
- DNAJC3 (DnaJ heat shock protein family (Hsp40) member C3)
- DPY19L1 (dpy-19 like C-mannosyltransferase 1)
- RPS7 (ribosomal protein S7)
- HYOU1 (hypoxia up-regulated 1)
- HDLBP (high density lipoprotein binding protein)
- TNKS (tankyrase)
- NDRG1 (N-myc downstream regulated 1)
- KMT2E (lysine methyltransferase 2E (inactive))
- PNN (pinin, desmosome associated protein)
- SERP1 (stress associated endoplasmic reticulum protein 1)
- GCLC (glutamate-cysteine ligase catalytic subunit)
- PGM3 (phosphoglucomutase 3)
- TMED2 (transmembrane p24 trafficking protein 2)
- WAC (WW domain containing adaptor with coiled-coil)
- RELCH (RAB11 binding and LisH domain, coiled-coil and HEAT repeat containing)
- CSNK1A1 (casein kinase 1 alpha 1)
- PMM2 (phosphomannomutase 2)
- USP47 (ubiquitin specific peptidase 47)
- SHROOM3 (shroom family member 3)
- UBR4 (ubiquitin protein ligase E3 component n-recognin 4)
- VDR (vitamin D receptor)
- LURAP1L (leucine rich adaptor protein 1 like)
- TFG (trafficking from ER to golgi regulator)
- ASNS (asparagine synthetase (glutamine-hydrolyzing))
- ASCC3 (activating signal cointegrator 1 complex subunit 3)
- BTAF1 (B-TFIID TATA-box binding protein associated factor 1)
- CLCN3 (Cl-/H+ antiporter 3)
- WDR43 (WD repeat domain 43)
- RPL37A (ribosomal protein L37a)
- CTNNB1 (catenin beta 1)
- DUSP16 (dual specificity phosphatase 16)
- SLC31A1 (solute carrier family 31 member 1)
- RPL26 (ribosomal protein L26)

Decreased expression (100):
- PTMA (prothymosin alpha)
- NPSR1 (neuropeptide S receptor 1)
- TMSB10 (thymosin beta 10)
- CD55 (CD55 molecule (Cromer blood group))
- NALF1 (NALCN channel auxiliary factor 1)
- GAPDH (glyceraldehyde-3-phosphate dehydrogenase)
- ITGA6 (integrin subunit alpha 6)
- ACTG1 (actin gamma 1)
- ATP1B1 (ATPase Na+/K+ transporting subunit beta 1)
- KRT18 (keratin 18)
- EZR (ezrin)
- ANXA2 (annexin A2)
- MUC6 (mucin 6, oligomeric mucus/gel-forming (gene/pseudogene))
- ALCAM (activated leukocyte cell adhesion molecule)
- AGAP1 (ArfGAP with GTPase domain, ankyrin repeat and PH domain 1)
- TPT1 (tumor protein, translationally-controlled 1)
- CEMIP (cell migration inducing hyaluronidase 1)
- S100A6 (S100 calcium binding protein A6)
- HSP90AA1 (heat shock protein 90 alpha family class A member 1)
- VCL (vinculin)
- AHNAK (AHNAK nucleoprotein)
- GREB1L (GREB1 like retinoic acid receptor coactivator)
- MUC5AC (mucin 5AC, oligomeric mucus/gel-forming)
- BCAT1 (branched chain amino acid transaminase 1)
- PTPRR (protein tyrosine phosphatase receptor type R)
- PDE4D (phosphodiesterase 4D)
- ACTN4 (actinin alpha 4)
- GCC2 (GRIP and coiled-coil domain containing 2)
- CCSER1 (coiled-coil serine rich protein 1)
- DEK (DEK proto-oncogene)
- RNF217 (ring finger protein 217)
- FLNB (filamin B)
- HNRNPA2B1 (heterogeneous nuclear ribonucleoprotein A2/B1)
- KRT19 (keratin 19)
- MYO1E (myosin IE)
- DIAPH2 (diaphanous related formin 2)
- TPM4 (tropomyosin 4)
- SYNE2 (spectrin repeat containing nuclear envelope protein 2)
- GRIN2B (glutamate ionotropic receptor NMDA type subunit 2B)
- PPARG (peroxisome proliferator activated receptor gamma)
- KLK10 (kallikrein related peptidase 10)
- HSPD1 (heat shock protein family D (Hsp60) member 1)
- TFF3 (trefoil factor 3)
- SH3D19 (SH3 domain containing 19)
- FOXO1 (forkhead box O1)
- PDLIM5 (PDZ and LIM domain 5)
- S100A10 (S100 calcium binding protein A10)
- MAML3 (mastermind like transcriptional coactivator 3)
- HMGB1 (high mobility group box 1)
- CCND1 (cyclin D1)
- LGALS3 (galectin 3)
- DSPP (dentin sialophosphoprotein)
- LMNA (lamin A/C)
- GMDS (GDP-mannose 4,6-dehydratase)
- SNX9 (sorting nexin 9)
- SAMD5 (sterile alpha motif domain containing 5)
- KRT8 (keratin 8)
- ANTXR2 (ANTXR cell adhesion molecule 2)
- IMMP2L (inner mitochondrial membrane peptidase subunit 2)
- POTEF (POTE ankyrin domain family member F)
- FERMT1 (FERM domain containing kindlin 1)
- YWHAZ (tyrosine 3-monooxygenase/tryptophan 5-monooxygenase activation protein zeta)
- PTPRB (protein tyrosine phosphatase receptor type B)
- PERP (p53 apoptosis effector related to PMP22)
- RAD51B (RAD51 paralog B)
- LPP (LIM domain containing preferred translocation partner in lipoma)
- IER3 (immediate early response 3)
- TUBB4B (tubulin beta 4B class IVb)
- LAMA4 (laminin subunit alpha 4)
- SLC35F3 (solute carrier family 35 member F3)
- ONECUT3 (one cut homeobox 3)
- SPON1 (spondin 1)
- HMGA1 (high mobility group AT-hook 1)
- MYO1D (myosin ID)
- ITPR2 (inositol 1,4,5-trisphosphate receptor type 2)
- RPS6 (ribosomal protein S6)
- BACE2 (beta-secretase 2)
- RERE (arginine-glutamic acid dipeptide repeats)
- TFF1 (trefoil factor 1)
- CNKSR3 (CNKSR family member 3)
- ABHD2 (abhydrolase domain containing 2, acylglycerol lipase)
- CALB1 (calbindin 1)
- LRRFIP1 (LRR binding FLII interacting protein 1)
- PLCB1 (phospholipase C beta 1)
- RPL8 (ribosomal protein L8)
- SPTBN1 (spectrin beta, non-erythrocytic 1)
- SOX4 (SRY-box transcription factor 4)
- B4GALNT3 (beta-1,4-N-acetyl-galactosaminyltransferase 3)
- HDAC2 (histone deacetylase 2)
- MUC17 (mucin 17, cell surface associated)
- ZBTB20 (zinc finger and BTB domain containing 20)
- ARHGAP6 (Rho GTPase activating protein 6)
- TNS4 (tensin 4)
- TAX1BP1 (Tax1 binding protein 1)
- FUT8 (fucosyltransferase 8)
- FOXP1 (forkhead box P1)
- TCF12 (transcription factor 12)
- MYL12A (myosin light chain 12A)
- DDX5 (DEAD-box helicase 5)
- LOC102724023 (glutamine amidotransferase class 1 domain containing 3B)
